# BRD-K11641139

Organism: Homo sapiens
Source: Harmonizome dataset LINCS L1000 CMAP Chemical Perturbation Consensus Signatures
Set type: small molecule perturbation
Association: gene-small molecule associations by differential expression of gene following small molecule perturbation
Measurement: gene expression by L1000 assay

Increased expression (286):
GADD45A, PAFAH1B1, WNT2B, CYP3A4, F9, VGLL3, ITSN1, LTA, C9, FKRP, SLC10A1, C8B, PTPN11, SERPING1, TNFAIP1, NRG1, CDO1, NR1I3, COL5A1, RPS15, GCGR, SULT2A1, BHMT2, SLC22A7, HAO1,
AFM, APOF, DMRT1, UBE3C, WDR1, FAM168B, C8A, SHISAL1, SERPINA10, PCYOX1, IMPG1, GREM2, PDGFRB, LY6G6D, ST6GAL1, GYS2, RPS14, ANGPTL3, SLC22A1, COL4A1, CRHBP, RGN, FSTL3, F12, EHBP1,
AOC3, APCS, SREK1IP1, SMTN, NHLH2, HSD17B6, CES1, SERPINC1, CYP2A6, ABCA6, CYP2D7, IL36G, NABP1, SHBG, KCND3, LRRC32, CFHR5, ESF1, FCN3, TUBB2A, FEZF2, CFHR4, NFASC, ITGA1, LRP6,
SLC2A2, SOX12, NID1, CPN2, ADAMTS2, FGF7, KALRN, SLC17A9, CELP, F2, CETN3, CYP2C9, CYP1A2, CTIF, PURG, SLC43A3, MASP2, MYH11, LPA, CRP, VTN, TAC3, MPRIP, ARID3A, F11,
CYP3A43, H2BC5, LUM, AKR1C4, FABP1, ELOVL6, SLC38A4, CDYL, ADH1B, NR0B2, LRP5, ABCB11, LECT2, CLIP3, TXNL4B, UGT2B4, NACC2, ARHGAP35, MCAM, GCKR, MBL2, TTR, PLG, ELAVL2, DKC1,
AGXT, SLC4A2, OPA3, NTF3, KNG1, C11orf24, TBCA, SLC35C1, DPYS, DMC1, MTTP, HAMP, PAPPA, IL12B, RSF1, CYP2C8, EDIL3, ADH1A, SMG1, B4GALT5, F13B, SPP2, PDE6H, IDH3B, ENC1,
GLRA3, SOX15, SLC27A5, BAAT, RARA, NHERF2, COL3A1, GRK5, HPR, CCL16, DHRS1, DESI1, OGDHL, ZNF146, ST18, HYAL1, ALAS1, HPD, SLC43A1, HPX, THPO, IGFBP1, ADCY3, CCDC102B, KDM8,
FAM50B, CSF2, MPPED1, GABRR1, STRN3, LPAR2, DENND5B, CHST3, PROC, ARHGAP6, SEMG2, LAMB1, MYLK, ANO1, CRYBG2, RAP1A, ZFP36, NR1I2, GBP1, UBR5, ACSM5, EXTL3, NEUROG1, SH3PXD2A, EXOC2,
KLF7, KRT16, BGN, AFAP1, H2AZ2, VPS72, IL2, STAT6, KRTAP1-1, EIF5B, AMOTL2, TAT, C6, WIZ, ALDH8A1, ST3GAL2, ABCA8, LINC00574, CAVIN1, MYO1D, MYO7B, SARDH, RGS3, LAMA4, HTATSF1,
TNK1, HTR2A, TPM4, COL11A2, CRMP1, NCOA3, AKR1D1, CORO2B, SCARF1, TRO, CSNK1G1, RGS5, APOC3, MLEC, SPO11, CRX, CUL1, DST, SERPIND1, SPTBN1, MAML3, CADPS, SPATA31F2P, AGT, F2R,
LZTS1, RASA1, HSP90AB1, LASP1, CACNG5, ATP5F1A, TAF1, FKBP14, AKAP6, EGFL7, CFHR2, CDK9, STIM1, ZNF407, PRKN, STRN4, WWC2, CPSF4, DBN1, DIS3, AICDA, PARP1, KTN1, PSMD5, NUCLEOLIN,
MCC, CHD4, CLUH, PTH, PRL, IKZF3, TINAGL1, CRIM1, PTGIS, RPL7, TMEM204

Decreased expression (213):
PLGRKT, MRPL40, MGST2, CLEC4A, SIGLEC7, BIRC3, SYK, CENPU, PARP16, KLRB1, ALOX5, LAMA1, PRKAR2B, CLEC7A, FCER1A, CPVL, KYNU, CD1A, OCA2, ERI2, ATF5, TTLL3, NPL, EAF2, CSF2RB,
UBR7, TSPYL1, ZBTB24, CD86, FCER1G, PAFAH2, CMTM6, OSTM1, CASP5, CD1C, CD1E, TYRP1, FCGBP, ORC4, CRELD2, CD8A, SFMBT1, BCL2A1, RANBP17, CD209, ATP6V1D, HSD17B11, MYOM2, CSF1R, KLRK1,
CNNM4, TSGA10, MCM9, FOXO3, ADPGK, KLRD1, SCAF4, FIG4, ALOX15B, CXCL3, TNFRSF11A, ATP5MF, TYROBP, SPIB, TMEM62, GK3, CASQ1, HLA-DMB, SNX29, CD1B, LSM3, LYZ, RIBC2, PDK3, CASP1,
MANBA, FGL2, PPCS, BARD1, GPR18, CREM, FRMD4A, MAFB, ARHGEF9, FDFT1, CFAP44, SLC38A6, CCNO, EMP2, TLR8, PILRA, PRKG2, NCF4, ACSBG1, BTD, LONRF3, SLC25A20, SERTAD3, SFT2D2, AAGAB,
AIF1, FPR3, ZNF211, TFDP2, NSUN3, SDF2L1, PMEL, DMXL2, YIPF6, COMMD9, ITGAM, ERO1B, FAM111A, G3BP1, MS4A6A, ZBTB25, H4C1, C1orf115, APOD, VAMP8, FCGR2A, TLR1, JAK2, NAAA, CD55,
EGOT, DYNLRB1, SNX3, UQCR11, PHEX, HLA-DMA, SSX3, ADAP2, ELF5, DNAI4, ACSF2, TMCO1, SGPP1, CHST5, DCLK2, GABARAPL2, RAD51AP1, SIGLEC1, MFSD1, ITK, RNF186, CIITA, MAOA, CLGN, SCAND2P,
TM6SF1, FRK, KIF13A, HLA-DRB6, SLC68A1, SLC39A1, MKS1, CCDC7, CAPN9, BEST2, ATOX1, SMPD2, NPY6RP, PRPF18, NDUFB11, C5AR1, TTC21B, FCGR2B, GDPD3, BLVRB, ASB7, TGFA, ACSM3, ZNF839, PNP,
SLC5A4, EGLN3, SERF2, NR4A3, GALC, CCNG2, TTC22, TMED3, TRIM48, ANKMY2, PCTP, NDUFA1, PRAMEF11, EBLN2, DNAAF1, DHRS2, THAP7, SNAP23, SIDT1, AVPI1, CTPS2, ADCYAP1R1, DCT, KCNK7, SLC15A2,
ADORA3, CATSPERB, HYDIN, PLA2G6, NFKBIE, SCUBE2, RAMP1, DHRS7, TMEM158, ABHD5, CDS1, GPR65, SLC16A6
